Organism: Mus musculus (genes given as human orthologs)
Source: Harmonizome dataset RummaGEO Gene Perturbation Signatures
Set type: gene perturbation
Association: gene-gene perturbation associations by differential expression of genes across RNA-seq samples from NCBI GEO
Measurement: gene expression by RNA-seq

Increased expression (466):
ESRP2, ORM1, APOC4, POLR3G, EHD3, STARD10, BHMT2, SLC25A47, ITIH3, CHD6, CANT1, TMT1B, RPL3, PDE3B, ANGPT1, ACLY, MSMO1, AHSG, CASQ1, VTN, RGN, COX7A1, SEC14L2, G6PC1, CEBPA,
PIGR, INHBC, CPB2, CPN1, SRD5A1, PCTP, SHMT2, ADH1C, APOA4, ALDOB, TDO2, PGRMC1, ANGPTL3, EMILIN2, FABP2, ALDH1L1, PPP1R3B, RPLP1, ACBD5, DNASE1L3, SGPP2, BHMT, ACOX2, APOE, HPN,
LEAP2, FAH, ZAP70, CDHR5, HSP90B1, RELN, HAL, PLG, CYP26A1, PRKCI, SLC7A2, SLC25A10, SLC23A2, GYS2, HSD3B7, FSTL1, RASSF7, GSTT1, DPP4, ADTRP, FGL2, SLC27A5, GSTZ1, BBOX1, CYP2E1,
SC5D, QPRT, APCS, ACP5, RBM47, SLC38A3, TM4SF4, TIMM22, SERPINA6, NNMT, UROC1, SERPINF1, EEF1A1, UPP2, SDC1, HGD, DDC, MAT1A, SALL1, NR1I2, ELOVL2, SLC2A2, DOCK10, TMEM164, ITIH1,
ADH4, SLC17A3, PIPOX, C8G, REEP6, SELENOP, SNTB1, ITIH4, AMBP, GPLD1, F12, HMCN2, B4GALNT1, TFR2, ABCC3, CLEC4G, RDH16, A1CF, TKFC, FGG, ABCC2, PGLYRP2, DBI, MGST1, HPGD,
EIF2S3, FGB, HPX, ASPG, IGFBP2, SLC38A2, DAP, NHERF1, TLCD2, SGMS2, GCKR, NIPSNAP1, PIRT, PTPRF, APOH, SERPINF2, SMOC1, CFH, AFM, SARDH, RIDA, GNMT, HRG, TMEM86B, FGA,
SLCO2A1, AGT, SERPIND1, SLC27A2, ELOVL5, DPYD, FTCD, INMT, F10, IGFALS, KRT18, UGDH, SEC16B, IDH1, BDH2, INSIG1, FMO5, KMO, GAMT, DNAJA1, PARD3, FDPS, VWF, PAPSS2, AHCY,
CNTN2, SLC3A1, THOC5, KRT8, AQP8, AADAC, SERPINC1, SLCO1B3, PIM1, HAO2, HSP90AA1, PECR, ASS1, HNF4A, GRB7, EBP, FBP1, CYP7A1, AADAT, SLC25A1, WWC1, HABP2, TTR, ALDH8A1, GLDC,
RPL23A, PDZK1, APOA2, SLC38A4, APOC2, FMO4, NR1I3, HSD11B1, GCGR, GJB2, AACS, TMPRSS6, KYNU, FTL, AKR1D1, ACSL5, CPS1, ACSM1, S100A10, CLEC4F, ACTA2, ACSS2, C5, PEMT, NLRP6,
AASS, AGXT2, BHLHE40, F9, SLC17A2, CD1D, CLDN1, PLVAP, FABP1, PON1, TINAGL1, IGFBP1, FAAH, BAAT, SLC19A2, TMEM254, NAGS, TFRC, CYP17A1, IYD, CD5L, CARHSP1, STK4, DLEC1, ZBTB16,
ACOT12, COLEC10, GFPT2, HPD, CAMK1D, ABCB11, KCNAB2, XYLB, GLS2, LSS, SDR9C7, DNAJC22, PCK1, SERPINA12, SQLE, SLC39A4, MS4A4A, AGMAT, HSD17B2, FETUB, LARS2, SDS, PROZ, CYB5B, ELOVL6,
KLKB1, CES3, ACSM3, MGAM, RARRES2, MANF, HAO1, SLC34A2, APOB, FADS2, PCBD1, SLC17A4, KHK, CA5A, CLDN3, F7, RIPK4, SERPINA10, SLC16A5, PKNOX1, CDO1, LGALS9, GCH1, ANG, LECT2,
CYP2F1, FASN, PCSK9, RBP4, GPT2, A1BG, PRLR, TM6SF2, ABCA4, TRH, SLC25A15, FMO3, OTC, RNASE4, FGL1, HAMP, ATP5F1E, GABBR2, IDO2, AQP4, RPS10, ACACA, ETNPPL, NR1H4, SEMA4A,
TYMP, PER2, AGXT, CHDH, HACL1, TMEM37, GC, APOC1, BEX2, GCHFR, MASP2, MTTP, VNN1, ASPDH, KDM5C, TFPI, ALB, CFI, PYGL, CA3, TTPA, LRRC3, DNASE2B, ACAA1, ANKS4B,
TSPAN2, SAA4, CFB, PRODH2, ABCC6, P2RY4, ERRFI1, GPX1, IGFBP4, SEMA4G, DHCR24, RDH11, TFPI2, TAT, STARD5, HMGCS1, STAB2, DCHS1, DDX3X, MASP1, LACTB2, MFSD2A, CIDEB, DNAH8, HGFAC,
PRKCQ, UQCRQ, APOA5, SLC1A2, HMGCS2, RPS2, PROC, PKLR, VWCE, HOGA1, LIPC, ONECUT2, RGS16, LCAT, CBS, NR1D1, DDT, PSMA4, TTC36, CYP8B1, DPYS, CYB5A, VKORC1, SLC67A1, THRSP,
MMD2, AZGP1, APOC3, IQGAP2, IGF1, GLYCTK, TXNDC5, APOF, INHBE, HP, SLC26A1, ITIH2, COL18A1, FPGS, HSD17B13, HAAO, SLC22A7, APOA1, ASGR2, OIT3, DIO1, FGFR4, FN1, C1RL, IDI1,
ATP11C, CPN2, SEPHS2, SLC10A1, LIPA, PSEN2, SULT1A1, SLC30A10, HSD17B6, ANGPTL8, ETNK2, CREB3L3, CCDC152, CTH, F13B, MBL2, CLDN2, GJB1, SLC6A13, ASL, SDC4, APOM, DMGDH, SHMT1, GGT6,
GLTPD2, ELMO3, TM7SF2, SUCNR1, AMDHD1, KNG1, GLO1, UPB1, PAH, LSR, ESR1, PI16, OLFML2B, UGT3A1, AQP9, FADS1

Decreased expression (157):
LIG4, IDH2, OSBPL5, VSIG10L, HMGA1, KAZALD1, ANKRD35, ZBTB38, AUTS2, RORC, CNTNAP1, FGF5, ANGPTL4, MAP2K5, TSPYL5, ACKR3, TRIM54, ADAMTSL5, LEF1, PAK6, CXCL14, TLL2, RHBDF2, FLOT1, BMP6,
FAM131A, RPS27A, ARMC2, CA4, PDE2A, DCHS2, SUSD5, DDIT4L, ARHGAP18, MYOT, PSAP, NTNG2, ALAS2, TENT5C, TAF1C, SNCA, HSPB8, BCAT1, EFNB3, DCTD, EDARADD, ANKRD23, PTGDS, LGI4, PDK2,
UCP3, LIME1, PDK4, HADHB, TUBB1, ALDOA, CSDC2, RAB27A, TXNIP, LDHB, PLIN3, RGS18, FAM43A, CXCR6, PRNP, NCKAP5L, CTF1, TNNT2, RRAD, PARD6G, SQSTM1, GUCY1A1, SLC4A1, OGDHL, PLA2G4E,
VWA7, EPHX3, SOX30, TLR6, ALPK1, MYH11, FXYD6, PIEZO1, ITGA2B, UBE2O, HSPB7, LPL, KCNJ14, ANKRD1, CYP26B1, MYH7, TNC, PROM2, ACAA2, MMP24, CD200, CLDN5, ANO1, TMEM196, SYBU,
BLOC1S3, PRUNE2, EPB42, NAMPT, CLU, BCKDHA, CNKSR1, RNF144B, KBTBD13, SCARB2, PRG4, ZKSCAN2, TRIM63, JUP, LMOD2, ATP2B3, ACTA1, AQP7, VIL1, IVNS1ABP, PRAM1, LRRC2, COPG2, PLAG1, AMPH,
TAGLN, CCN1, MDH2, CLBA1, LEP, NIPSNAP2, DHRS3, BDH1, NLRC3, PLK5, SLN, CPXM2, SLC25A34, CAMK2B, CAPN11, CPT1B, PPP1R13L, OSBPL6, CTSD, TMC8, DES, VEGFC, NOTCH3, ADRA1D, LYPD6,
LY6H, FANCA, CD79B, LAMA5, CCN5, OPLAH, DENND3

Gene set: GSE237040_2_v_5_notch3_mouse
k71 wt heart strain c57bl/6j notch3 +/+ (wt) technical replicate vs k54 ko heart strain c57bl/6j notch3 / (n3 ko) technical replicate (RummaGEO, )
Study: GSE237040
Link: https://rummageo.com/term-search?q=GSE237040
